Mll-R Pdx Cdki-73 Jq1 GSE129449 3
Homo sapiens, Enrichr library RNAseq Automatic GEO Signatures Human

Study: GSE129449
Set type: genes differentially expressed between conditions of a GEO RNA-seq study

Up-regulated or higher (250):
ZFAND3, ITGA9, BRD4, RIMBP3C, RP11-574F21.3, MROH6, RP11-405A12.1, HLA-DQB1, H3C11, RPS18, MSH4, TSPAN2, TIAM2, GLUD1, RPL27A, ITPR3, ITGA2, RPS15, GHSR, BTBD19, RPS25, PDLIM7, NAP1L1, KIFC2, ANKRD18A,
NANOS1, ZNF80, H4C15, RP11-30P6.1, ZDBF2, NFATC2, MTO1, RPL26, RPL37, GATAD2B, RPL35A, GOLGA8H, PPP1R12B, ADAMTSL4, MYADM, NEB, RPL3, MYO5C, PLXNB1, RPS12, RP11-5P22.1, CAVIN1, B3GNT4, BRD9, RPS20,
KATNIP, CUX1, TG, KRT8P11, RPL7A, RPS19, LMNA, AC004980.7, RPS9, SMAD3, MYO15B, IDS, H3C13, PLEKHA6, H2BC21, RASGRF2, ATXN1, WNT9A, RPS4X, RPL39, RPS28, LGR5, TRAPPC9, DGAT1, JUNB,
PNKP, TNN, RPL19, RP11-588H23.5, CMIP, TANC1, RPL4, RPL18, KCNS1, GADD45B, DPYSL3, GADD45G, PLEKHA7, C12orf57, RPL7, TSPOAP1, PYGM, ANKRD42, TMEM107, PBRM1, EGR1, CPEB3, GCNA, IQCN, WDR74,
TPM2, PABPC1L, RFX3, CACNB4, MROH1, GOLGA6L5P, YAP1P1, EEF1D, MNMIP1, PTCH2, NUTM2F, SH2D5, PRKCI, RP11-446E9.1, RPS6, RPL30, ARHGAP33, CDC37, CMYA5, RPL23A, HLA-DPB1, DCLK2, ARB2A, PRDM2, ITGAV,
RPS3A, MASP2, RPL32, PTPN23, ANKRD11, DENND2B, ATN1, ELOA3BP, PKD1P1, FER, HLA-DRA, CD38, PLXNA3, RPLP0, ASH1L, CHRNA10, PRDX3P2, EMP1, NUTF2, KAT2A, YBX3, NUP210L, LPO, RPL13, RPL31,
TMC5, VDAC2P1, RPS8, HGS, CHTF18, ERC1, CYP26C1, RPL41, RCC2P7, RASD1, GNG7, RPL12, PLCB1, CD74, CDK5R1, CGNL1, H1-10, EPB41L2, CEP70, LENG8, RPL22, RPS2, CSPG5, SAMD4B, RPL13A,
ASAH2, RPL18A, RPL21, FOXI1, SH3D19, RPSA, RPL11, RPS27, TMEFF1, GABBR1, MZB1, D2HGDH, GPC6, IGF1R, CHD5, SLC23A1, RPS29, RPL29, CLASRP, COL18A1, ITGA2B, ARHGAP26, HECTD4, PLEC, RPS24,
RPS5, EFCAB8, RPL36, RPL10A, OIT3, HLA-DRB1, SYTL2, RPL36A, RPLP2, CROCC2, DDR2, EEF1G, RPS23, NPM1P46, SLC6A12, ARC, RPL9P8, PTGER3, TRIO, AP000769.1, NRBP2, MAP1LC3B, CEP170B, GOLGA6A, CTD-2647E9.1,
CSKMT, EIF2S2P4, RPS11, IER2, FLNC, RHOB, TAS2R7, AC255361.1, LLFOS-48D6.2, FNDC3B, RPS17, MSI2, RASL11A, RCVRN, RPS3, SNX29, RNGTT, EPPK1, NPR3, JAZF1, ACOT12, RP11-849F2.7, RPL37A, OSBP2, SRRM2

Down-regulated or lower (250):
ABHD10, ABRAXAS2, ABT1, ADORA2B, ANKRD49, AP4B1, ARF6, ARL11, ATG16L1, ATMIN, AURKA, B3GNT2, BMF, BOD1, BRF2, BRIX1, BTBD10, BTN2A1, C14orf119, C1orf216, C1orf74, C2orf69, C6orf47, CALHM2, CASP7,
CASS4, CCDC117, CCDC71L, CCM2, CCR1, CD180, CD36, CD69, CEBPG, CENPB, CHMP7, CISH, CLECL1, CLK4, CLP1, CMTR2, COA7, COIL, CSTF1, CSTF2T, CX3CR1, CYB561D1, CYTIP, DCLRE1A, DCP1B,
DNAJC14, DOK1, DTX3L, DYRK2, E2F6, EIF2AK3, ELOVL1, EPC1, ERCC4, ETAA1, EVI2A, EVI2B, EXOSC9, FADD, FAM111A, FCGR2B, FGL2, FIGNL1, FPGT, FPR2, FRMD8, GAPT, GCLC, GCNT1, GFI1,
GFI1B, GNA15, GOLGA5, GPR183, GRPEL2, GSPT2, GUCD1, HHEX, HLX, IDH1, IFI16, IFI44, IFIH1, IFIT1, IFIT3, IFIT5, IFNGR1, IL10RA, IRF2BP2, IRF9, ITPRIPL2, JADE2, JAML, JKAMP, JMJD4,
JRKL, KBTBD2, KEAP1, KLHL9, LPAR6, LTV1, MAD2L1BP, MAGEF1, MED18, MED8, MFAP1, MGAT1, MGAT2, MIEF1, MIOS, MIS18BP1, MNDA, MPHOSPH10, MPZL3, MRPL15, MRPL27, MRPL35, MRPL46, MRPL50, MRPS18C,
MSMO1, MTERF1, MYB, N4BP1, NAB2, NAGK, NLRP3, NOL11, NRBF2, OAS1, OASL, ORAI1, PALB2, PDIK1L, PDP1, PELO, PEX11B, PHAX, PIGC, PIK3CG, PIK3R1, PLEKHF2, PLEKHO2, POLR1B, PPCDC,
PPIF, PPP1R3D, PPP4R1, PPP4R3A, PRAME, PRDM4, RASSF5, RBM12B, RESF1, RETREG3, RIGI, RIOX2, RNASEL, RNF139, RNF146, RPL7L1, RRP36, RTL6, S1PR2, SAMD9, SAMD9L, SAP30L, SASH3, SELPLG, SLA,
SLC38A2, SLC61A1, SLC67A2, SLC71A1, SLFN11, SMC3, SMG8, SNX20, SQLE, SRRD, SUCNR1, TADA1, TAF5L, TASL, TBK1, TENT5A, TFIP11, TGFBRAP1, TGIF2, TGS1, THEMIS2, TIPE2, TLR1, TLR4, TLR8,
TM2D2, TM4SF1, TNFRSF1A, TNFRSF1B, TNFSF11, TOR1A, TOR1B, TOR4A, TRIB2, TRIM13, TRIM21, TTC4, UBL4A, URB2, UTP23, VCF1, VIRMA, VPS18, WASH5P, WBP1L, WDR3, XBP1, YTHDF2, ZBTB24, ZFP62,
ZNF101, ZNF12, ZNF175, ZNF202, ZNF217, ZNF22, ZNF225, ZNF226, ZNF322, ZNF329, ZNF350, ZNF419, ZNF436, ZNF468, ZNF561, ZNF594, ZNF671, ZNF691, ZNF776, ZNF780A, ZNF816, ZNF84, ZNFX1, ZSCAN32, ZSCAN9
